DINO experiment 276
Homo sapiens, LncRNA2Target, expression changes after lncRNA knockdown or overexpression

Genes that go up (56):
PIANP, TRAJ50, SOD2-OT1, GRIK4, OR11K1P, TRPT1, OR51E1, RNU7-155P, UGT1A11P, CXCL11, LINC02146, PRDM14, OLR1, MIR1289-1, MIR100, ZFYVE9P1, BAG5, ME2P1, RPL9P33, BATF3, SFR1P1, GRK7, HDIP1, LINC02409, RPL4P5,
RNU4-5P, GGT5, CHPT1, MIR491, C1GALT1C1L, ST6GALNAC6, NAP1L3, OR4B1, OR4A5, TBC1D3P3, PLEKHB2, OR10D5P, FIRRM, SRGAP3-AS4, PNRC2P1, JKAMPP1, ASCL2, MIR1296, APOC4-APOC2, XKR3, MIR518A2, TMEM92-AS1, KIF17, FAM90A17, ADGRF2P,
RNF185, FAM13A-AS1, GPAT2P2, HNRNPA1P57, LINC01218, ABL2

Genes that go down (76):
- C20orf203 (chromosome 20 open reading frame 203)
- LINC00640 (long independently transcribed non-coding RNA 640)
- FDPSP4 (farnesyl diphosphate synthase pseudogene 4)
- RNU6-776P (RNA, U6 small nuclear 776, pseudogene)
- RPN2 (ribophorin II)
- MIR892C (microRNA 892c)
- APLP1 (amyloid beta precursor like protein 1)
- MIR6882 (microRNA 6882)
- ZNF678 (zinc finger protein 678)
- ADGRA1-AS1 (ADGRA1 antisense RNA 1)
- TBC1D24 (TBC1 domain family member 24)
- SNORD38C (small nucleolar RNA, C/D box 38C)
- RMP64 (ribonuclease MRP subunit p64)
- PRRC2CP1 (proline rich coiled-coil 2C pseudogene 1)
- OR8F1P (olfactory receptor family 8 subfamily F member 1 pseudogene)
- MIR4735 (microRNA 4735)
- MIR548W (microRNA 548w)
- SLC25A14P1 (solute carrier family 25 member 14 pseudogene 1)
- MED21 (mediator complex subunit 21)
- SLC35G4 (solute carrier family 35 member G4)
- STAM2 (signal transducing adaptor molecule 2)
- VTRNA2-1 (vault RNA 2-1)
- OR5D15P (olfactory receptor family 5 subfamily D member 15 pseudogene)
- DRD3 (dopamine receptor D3)
- STYK1 (STY kinase 1)
- CRPPA-AS1 (CRPPA antisense RNA 1)
- MIR3186 (microRNA 3186)
- NTSR2 (neurotensin receptor 2)
- RUFY4 (RUN and FYVE domain containing 4)
- TMEM71 (transmembrane protein 71)
- PCDHGB4 (protocadherin gamma subfamily B, 4)
- ARHGAP6 (Rho GTPase activating protein 6)
- DLEU2L (deleted in lymphocytic leukemia 2 like)
- ANXA10 (annexin A10)
- IFT27 (intraflagellar transport 27)
- RGS19 (regulator of G protein signaling 19)
- GGA3 (golgi associated, gamma adaptin ear containing, ARF binding protein 3)
- ZNF727 (zinc finger protein 727)
- GTF2I (general transcription factor IIi)
- ARL6IP1P1 (ARF like GTPase 6 interacting protein 1 pseudogene 1)
- RNU6-677P (RNA, U6 small nuclear 677, pseudogene)
- LINC01729 (long intergenic non-protein coding RNA 1729)
- PARD3 (par-3 family cell polarity regulator)
- RNU1-140P (RNA, U1 small nuclear 140, pseudogene)
- PLAU (plasminogen activator, urokinase)
- MIR3144 (microRNA 3144)
- OR2U2P (olfactory receptor family 2 subfamily U member 2 pseudogene)
- GYG1 (glycogenin 1)
- SHB (SH2 domain containing adaptor protein B)
- MIR3621 (microRNA 3621)
- PSPC1 (paraspeckle component 1)
- LRP3 (LDL receptor related protein 3)
- RNA5SP476 (RNA, 5S ribosomal pseudogene 476)
- SIRT2 (sirtuin 2)
- MIR6082 (microRNA 6082)
- RNU1-73P (RNA, U1 small nuclear 73, pseudogene)
- CIMAP2 (ciliary microtubule associated protein 2)
- ASS1 (argininosuccinate synthase 1)
- SLC24A1 (solute carrier family 24 member 1)
- TCF7L2 (transcription factor 7 like 2)
- RPL11P3 (ribosomal protein L11 pseudogene 3)
- MIR4772 (microRNA 4772)
- RN7SL57P (RNA, 7SL, cytoplasmic 57, pseudogene)
- SLC37A2 (solute carrier family 37 member 2)
- PTGS2 (prostaglandin-endoperoxide synthase 2)
- PLAAT2 (phospholipase A and acyltransferase 2)
- FABP5P14 (fatty acid binding protein 5 pseudogene 14)
- PRKAB2 (protein kinase AMP-activated non-catalytic subunit beta 2)
- RNU6ATAC20P (RNA, U6atac small nuclear 20, pseudogene)
- IGKV2-24 (immunoglobulin kappa variable 2-24)
- EZH2P1 (enhancer of zeste 2 polycomb repressive complex 2 subunit pseudogene 1)
- GGA2 (golgi associated, gamma adaptin ear containing, ARF binding protein 2)
- GCAT (glycine C-acetyltransferase)
- ALOXE3 (arachidonate epidermal lipoxygenase 3)
- TOR2A (torsin family 2 member A)
- OR4E1 (olfactory receptor family 4 subfamily E member 1)
